Organism: Homo sapiens
Source: Enrichr library LINCS L1000 Chem Pert
Set type: genes differentially expressed after treatment with a drug or compound
Resource: https://clue.io/

Up-regulated or higher (81):
- AAK1 (AP2 associated kinase 1)
- ASRGL1 (asparaginase and isoaspartyl peptidase 1)
- ATP11B (ATPase phospholipid transporting 11B (putative))
- BATF (basic leucine zipper ATF-like transcription factor)
- BCL6 (BCL6 transcription repressor)
- C11ORF48
- C1orf56 (chromosome 1 open reading frame 56)
- CASP8 (caspase 8)
- CCL25 (C-C motif chemokine ligand 25)
- CD80 (CD80 molecule)
- CDC42 (cell division cycle 42)
- CDHR1 (cadherin related family member 1)
- CFHR4 (complement factor H related 4)
- CGREF1 (cell growth regulator with EF-hand domain 1)
- COPS7A (COP9 signalosome subunit 7A)
- CORO1A (coronin 1A)
- CRISP3 (cysteine rich secretory protein 3)
- CRTAP (cartilage associated protein)
- CTR9 (CTR9 component of Paf1/RNA polymerase II complex)
- CZIB (CXXC motif containing zinc binding protein)
- DCUN1D4 (defective in cullin neddylation 1 domain containing 4)
- DDR2 (discoidin domain receptor tyrosine kinase 2)
- DENR (density regulated re-initiation and release factor)
- DICER1 (dicer 1, ribonuclease III)
- DMWD (DM1 locus, WD repeat containing)
- DNMT3L (DNA methyltransferase 3 like)
- DNTTIP2 (deoxynucleotidyltransferase terminal interacting protein 2)
- DTX3 (deltex E3 ubiquitin ligase 3)
- DYNLT1 (dynein light chain Tctex-type 1)
- DYRK1B (dual specificity tyrosine phosphorylation regulated kinase 1B)
- ENSA (endosulfine alpha)
- EPN2 (epsin 2)
- EPOR (erythropoietin receptor)
- ERLIN1 (ER lipid raft associated 1)
- EZH1 (enhancer of zeste 1 polycomb repressive complex 2 subunit)
- FBXO11 (F-box protein 11)
- FRS3 (fibroblast growth factor receptor substrate 3)
- FSCN1 (fascin actin-bundling protein 1)
- FZD6 (frizzled class receptor 6)
- GDI2 (GDP dissociation inhibitor 2)
- GNB2 (G protein subunit beta 2)
- GPAA1 (glycosylphosphatidylinositol anchor attachment 1)
- GSTM1 (glutathione S-transferase mu 1)
- HADHA (hydroxyacyl-CoA dehydrogenase trifunctional multienzyme complex subunit alpha)
- HNRNPH2 (heterogeneous nuclear ribonucleoprotein H2)
- HSP90B1 (heat shock protein 90 beta family member 1)
- HSPH1 (heat shock protein family H (Hsp110) member 1)
- IGHM (immunoglobulin heavy constant mu)
- IL16 (interleukin 16)
- JUN (Jun proto-oncogene, AP-1 transcription factor subunit)
- LGMN (legumain)
- MAP7D3 (MAP7 domain containing 3)
- MELK (maternal embryonic leucine zipper kinase)
- MTNAP1 (mitochondrial nucleoid associated protein 1)
- NR0B1 (nuclear receptor subfamily 0 group B member 1)
- NR0B2 (nuclear receptor subfamily 0 group B member 2)
- NUSAP1 (nucleolar and spindle associated protein 1)
- OGG1 (8-oxoguanine DNA glycosylase)
- OLFML2B (olfactomedin like 2B)
- PGRMC1 (progesterone receptor membrane component 1)
- PHGDH (phosphoglycerate dehydrogenase)
- PKLR (pyruvate kinase L/R)
- PLA2G2E (phospholipase A2 group IIE)
- POLE2 (DNA polymerase epsilon 2, accessory subunit)
- POLG2 (DNA polymerase gamma 2, accessory subunit)
- PRB1 (proline rich protein BstNI subfamily 1)
- PRKAG2 (protein kinase AMP-activated non-catalytic subunit gamma 2)
- PSORS1C2 (psoriasis susceptibility 1 candidate 2)
- RBM15B (RNA binding motif protein 15B)
- RETREG2 (reticulophagy regulator family member 2)
- RITA1 (RBPJ interacting and tubulin associated 1)
- RPA2 (replication protein A2)
- RPIA (ribose 5-phosphate isomerase A)
- SEC61A2 (SEC61 translocon subunit alpha 2)
- SGF29 (SAGA complex associated factor 29)
- SNTB2 (syntrophin beta 2)
- STIMATE (STIM activating enhancer)
- STX1A (syntaxin 1A)
- TBC1D1 (TBC1 domain family member 1)
- TFDP2 (transcription factor Dp-2)
- XPNPEP2 (X-prolyl aminopeptidase 2)

Down-regulated or lower (73):
AASS, ABCA5, ABCA6, ACAD8, ACOT9, ADAR, AKR1C1, ALG12, ANGEL2, AP1S1, ARHGAP33, ATP2A3, ATXN10, BCL7A, BLOC1S1, BMP15, BMP3, CACNA1I, CACNB2, CARMIL1, CCNB1, CDC6, CELSR3, CHD3, CLEC7A,
COCH, CTNNA1, CTRL, DBF4, DDR1, DPYSL4, DTX2, EBP, EFCAB11, EGFL6, EIF1AX, EIF2B3, EIF5A, EPAS1, ESYT1, ETAA1, FAM135A, FGA, FNDC3A, FOXG1, GATA3, GNB1L, H2AC4, H2BC8, HBB,
HDGFL3, HTR3A, HTRA2, IFT74, IL13RA1, IL1B, IL22RA1, IPO13, ITCH, LRFN4, LRP3, MMP2, NR1H2, NR4A3, NRAS, PIGB, PPP1R17, PRPF18, PYGL, TAF1D, ZNF821, ZNF83, ZNF862

Gene set: CPC017 HEPG2 6H-geldanamycin-10.0
